Gene list: UBQLN1
Organism: Homo sapiens
Source: Harmonizome dataset CM4AI KOLF21J CRISPRi Gene Perturbation Atlas
Set type: gene perturbation
Association: gene-gene perturbation associations by differential expression of gene A following perturbation of gene B
Measurement: gene expression by RNA-seq
ubiquilin 1. This gene encodes an ubiquitin-like protein (ubiquilin) that shares a high degree of similarity with related products in yeast, rat and frog. Ubiquilins contain an N-terminal ubiquitin-like domain and a C-terminal ubiquitin-associated domain. They physically associate with both proteasomes and ubiquitin ligases, and thus are thought to functionally link the ubiquitination machinery to the proteasome to affect in vivo protein degradation. This ubiquilin has also been shown to modulate accumulation of presenilin proteins, and it is found in lesions associated with Alzheimer's and Parkinson's disease. Two transcript variants encoding different isoforms have been found for this gene. [provided by RefSeq, Jul 2008] (NCBI Entrez Gene Database, 29979)

Increased expression (259):
SLC6A7, CD160, CASP4, OR10A3, CCDC68, TMEM174, MBD3L3, DMRTC1B, CEP295NL, GABRA4, GYPB, MAGEA6, AKR1C2, UCN, VTN, USP29, WDR87, SCG2, SLC26A4, SLC26A1, SIGLECL1, PI16, BTN1A1, SHCBP1L, BIRC3,
POSTN, PRDM16, MRC1, ABCA6, STEAP4, NR4A3, TWIST1, GALP, ACADL, NEUROD2, MROH2A, ADH7, GMNC, TRPV6, TRPV5, CYP4F12, OXTR, B3GALT2, PTGER2, TDRD9, TMEM71, SLC28A2, CD69, POPDC2, LOC107986837,
CPHXL2, TENT5A, ALPG, EIF2S3B, PLG, LDB3, OR6F1, ASB5, ABCA8, ARL14EPL, CCDC198, MINDY4B, SCPPPQ1, CSNK2A2IP, SPMIP10, CIROZ, TEKTL1, SPEGNB, THSD8, EXOC1L, LOC124903233, LOC124904542, LTA, MTMR11, PIWIL3,
TRIM60, IRF5, KLHL30, IL12RB1, ATP13A5, CPED1, TAS2R3, NTRK2, RNF17, LY86, DSG1, OR51B5, CREB3L3, KCNT1, C1QL4, RNF113B, HSPB6, LEF1, MYH13, HAPLN2, LRIT3, MEOX1, LRRD1, GPR17, CRYBA1,
EFCAB3, MAMDC4, CXCR6, EFCC1, MYLK2, MAP3K19, KLHL41, IL21R, NXNL1, ACCSL, OR9Q1, CABP5, TSPAN19, ITGBL1, MYF6, MSMP, ZSCAN4, SLC25A31, TPSB2, NIPAL4, CTSS, KLK3, LRRC15, LYZ, PRSS33,
BEAN1, B4GALNT1, LOC124901449, P2RX1, NKX6-2, B4GALNT2, CLEC4C, C2CD4B, PCDHGA4, URAD, FLRT3, VWA3B, KCNN4, PLA2G4E, SERPINB11, TMEM215, PATE2, NPAS4, PGPEP1L, MT1A, ADGRF5, AMER3, ZNF835, CXorf58, EOMES,
OR14A16, APOL6, GPRC5D, TAS2R41, GSDMA, TEX35, GOLGA8N, HTR4, ZNF831, COL6A5, MAEL, ABCA13, MGP, FAM174B, KCNA1, CLEC18B, GOLGA6L22, ALOX15B, HSF4, VWA3A, EMD, CHST2, MESP1, PAAF1, LRRC51,
PSME3, CCDC62, PDLIM4, PSCA, RAB35, VASP, SYNM, COX7C, PMP2, B3GNT9, RREB1, LAMA3, WASF3, NPIPB15, CYB561D1, TTLL9, GPR22, RASD1, EGFLAM, SLC31A2, PCDHGA12, HIGD1C, PLA2G2C, RAMACL, PLEKHM1,
UBE2C, RPLP1, YWHAZ, NGF, PPP1CA, PFKFB3, GLRX, TDRD10, SCRT2, C17orf58, HMMR, ZNF488, PRRT1, CHEK1, RPL14, CDHR5, IL31RA, NDUFS3, INHBC, DLGAP5, ZFTA, CDX4, ATP6V1H, CA5A, RDH5,
SDE2, RBBP6, COX17, DSC3, NPTX2, ECHDC3, ZIC3, C12orf56, ARHGAP22, C2, FGF11, WDR55, SOCS1, DCXR, AP3S2, DPYD, WDR73, ITPA, OIP5, CDKL3, THSD7A, ROR2, WDR27, PDE4C, DHX40,
RPS7, AP3B2, GPX4, TNPO2, SSU72, CKMT1B, SPRY1, DHCR24, MPHOSPH6

Decreased expression (111):
GALNT9, FAM216B, DYDC1, EDN1, GATA3, OSTN, CSAG3, ACOT12, AVP, CHRM1, LMO1, AIPL1, TLR5, TMPRSS12, KCTD4, DDX47, POPDC3, GSTT2B, WFDC6, TERB1, NOTCH4, CFAP157, ARHGDIG, KY, EMILIN1,
USP50, LRRC63, HEPHL1, CLEC4G, NPFFR1, GNAT2, CD164L2, PSMB4, DAB2IP, DLC1, TMEM183A, TMEM81, CYTH3, LPAR4, JAZF1, UBQLN1, CRACDL, SATB1, ZSWIM8, CPQ, FGF9, CRIP2, HGF, RASSF10, MAPK8IP1,
GTF3C5, RPS6KA5, BTN3A3, TICAM2, SNRNP200, EBNA1BP2, MAN2A1, ST3GAL1, STK17A, ANKRD11, CCSAP, TEX264, PMS1, NECTIN2, B3GAT2, YWHAB, GDI2, SPATA32, TMEM278, FAAH, ZFAT, ATOSA, TRMT44, DUSP9, ANAPC1,
SULT6B1, RBM34, TTPA, CLPSL1, EXOC8, ZSCAN22, CDH9, RFNG, PGAP1, NFATC2, IK, CPAP, CWC22, TBC1D4, SYDE2, POLE, ARHGEF33, ZFHX3, POLR1A, KCNH7, TMEM132B, RNF213, UGCG, FAM13A, MAP2K5,
MINK1, ZNF696, ATAT1, UBN1, DBT, ZNF3, H3C4, REEP2, ZNF141, PACS1, TNNC1
